# KF-38789

Organism: Homo sapiens
Source: Enrichr library LINCS L1000 Chem Pert Consensus Sigs
Set type: genes differentially expressed after treatment with a drug or compound
Resource: https://maayanlab.cloud/sigcom-lincs/#/Download

Up-regulated or higher (247):
ACOT9, ACSL1, ACTN1, ACTN4, ADORA2B, ADSL, ALCAM, AMIGO2, ANKRD27, ANXA1, ANXA3, AQP9, ARG2, ASAP2, ASL, ATF3, ATF4, ATP1B3, AXL, BCAT1, BCL2A1, BIRC3, BTG3, BZW2, CASP7,
CAV1, CAVIN1, CCL18, CCL20, CCN1, CCND1, CD55, CD9, CDC42SE1, CDKN1A, CEBPG, CHIT1, CHST11, CNIH1, COCH, COL9A2, CPM, CSNK1E, CSRP1, CST7, CXCL1, CXCL3, CXCL8, CYTL1, DDX21,
DEGS1, DENND5A, DKK1, DLX2, DNAJB2, DNASE1L1, DUSP7, DVL1, DYNC1LI1, EDN1, EIF1AY, EIF2S3, ELOC, ELOVL1, ENC1, EPHA2, EPPK1, F2RL1, F3, FABP5, FCGR3B, FERMT2, FGF13, FHL2, FLNA,
FN1, FNTA, FOSL1, FSCN1, FXYD5, G0S2, GADD45A, GAL, GLIPR1, GLS, GLTP, GSTO1, GTF3A, GYG1, HACD1, HBEGF, HERPUD1, HK2, HOXB6, HPCAL1, HSPA8, ICAM1, ID1, IER3, IFITM3,
IFRD1, IFRD2, IL11, ILK, INHBA, INPP1, IRAK1, ITGA5, ITGA6, ITGB1BP1, JUN, KCMF1, KCNN4, KIF14, KIF5B, KLF6, KLF7, KLHL21, KLK10, KRT14, KRT17, KRT5, L1CAM, LAMC2, LCE2B,
LEF1, LGALSL, LIF, LIMS1, LOXL2, LRRFIP1, MAFF, MAP7D1, MCAM, MCL1, MECOM, MFSD12, MGLL, MICAL2, MICALL1, MMP7, MMP9, MOK, MSX1, MT1E, MT1H, MT1HL1, MT2A, MYBL1, MYC,
MYH9, NCF4, NELL2, NFE2L3, NFKB1, NOP16, NSMF, NTAN1, NUTF2, ODC1, OGFRL1, PDE2A, PDGFA, PDLIM7, PDZD8, PEA15, PELI1, PFDN2, PFKP, PHC2, PHLDA1, PHLDA2, PLAUR, PLK2, PLS3,
PMAIP1, PMEPA1, PNO1, POLR2I, PPP1R15A, PRR7, PRSS3, PSAT1, PSMD8, PSTPIP2, PTX3, PVR, PYCR1, RAI14, RALA, RELB, REXO2, RHOB, RIOX2, RIPK2, RNASE1, RNF19B, RPS6KA2, RTN4, S100A2,
SAMD4A, SAT1, SDC2, SERPINE1, SFN, SHB, SLC75A1, SLC7A11, SLPI, SMS, SMURF2, SOAT1, SOX9, SPRY2, STAT3, STC2, STK10, STK17A, STK26, TAGLN2, TCL1A, TGFA, TGFBI, THBS1, TIMM9,
TLE1, TLR4, TM4SF1, TMBIM1, TMEM158, TNFRSF12A, TNIP1, TNIP2, TPD52L2, TPM1, TUBB2A, TXNRD1, UBB, UPP1, UTP14A, WIF1, WSB2, XPNPEP1, YRDC, ZNF593, ZNF91, ZYX

Down-regulated or lower (249):
ABAT, ADAM28, ADH1B, ADH1C, AEBP1, AGT, AKAP7, AKR1B10, AKR1C1, AKR1C2, AKR1C3, ALDH1A1, ALDH3A1, ALDH4A1, ALOX5, AMACR, ANKRA2, ANXA13, APPBP2, AQP1, ARHGEF6, ARMCX6, ASCL1, ATP2A3, B4GAT1,
BAALC, BAD, BBOX1, BCHE, BHLHE41, BLNK, BMI1, BTG2, C1R, C1S, C2CD5, C3, CA12, CA2, CAMK2N1, CANT1, CASP1, CBX5, CDC25B, CDK1, CEACAM5, CEACAM6, CFH, CFI, CILP,
CKAP2, CLCA1, CLIP3, COL3A1, CP, CPD, CPE, CPS1, CSF1R, CTSO, CX3CR1, DAPK1, DBI, DCN, DCPH1, DDB1, DLD, DNAJC12, DPY19L4, EED, EFHD1, EFNB3, EFR3A, EHD3, ELF3,
ELP1, ENPEP, EPN2, ERBB2, ESR1, ETNK1, FAP, FAXDC2, FBLN1, FCGBP, FGA, FGB, FGG, FRY, GAS1, GATM, GC, GINS1, GOLGA8A, GOLPH3L, GPR137B, GPRASP1, GPX2, GSTA1, GSTA4,
HES1, HMGN3, HOXA10, HOXA5, HOXC6, HPGD, HSPA2, ID4, IDH1, IFIT1, IGFBP2, IGFBP5, IQGAP2, ISLR, ITM2C, KCNJ16, KCTD3, KRT19, KRT7, KYNU, LACTB2, LGR4, LIG1, LMO2, LPAR6,
LPCAT1, LUM, LXN, MAFB, MAGED1, MAOB, MARCKS, MCM3, MDFIC, MEIS1, MFAP4, MGP, MNS1, MRTFB, MS4A6A, MX2, MXRA5, MYCL, MYH10, MZB1, NAA40, NAT1, NEMP1, NHERF1, NIPSNAP1,
NISCH, NOVA1, NR0B1, NRCAM, NUP107, NUSAP1, OLFML3, PAN2, PBX1, PCLAF, PDGFD, PDZK1, PEX11B, PFKM, PID1, PIK3C2B, PIK3R1, PLAAT4, PLCL2, PLPP3, POP5, PPA2, PPFIA1, PPFIBP2, PPP1R3C,
PRIM1, PTN, PTPRD, QPCT, RARRES2, RASGRP1, RBM4B, RFC2, RHOBTB3, RNF128, ROBO1, SALL2, SASH1, SCGB2A2, SCN3A, SCP2, SCRG1, SELENBP1, SELENOP, SEMA5A, SERPINB3, SERPINB4, SERPINB9, SERPINF1, SETBP1,
SFRP4, SHMT1, SKP2, SLC16A4, SLC24A3, SLC2A10, SLC37A4, SLC4A4, SMPDL3A, SOX4, SPINK1, SPON1, SPON2, SRPK2, ST6GAL1, STON1, SUOX, SYT17, TARDBP, TCF12, TCF4, TCN1, TFF1, TFF3, TM4SF4,
TMEM100, TMEM176A, TMEM176B, TMEM255A, TMT1A, TNFSF10, TNKS, TNS3, TOMM70, TOP2A, TPD52L1, TSPAN12, TSPAN13, TTC39A, TXNDC9, UBE2A, UCP2, UGT2B28, UNC50, UNG, VAV3, VCAM1, VPS45, WWOX
